Gene list: AZD-7648_HOP62
Species: Homo sapiens
Database: Harmonizome dataset Tahoe Therapeutics Tahoe 100M Perturbation Atlas
Description: AZD-7648 perturbation in HOP62 cell line (Tahoe Therapeutics)
Set type: drug perturbation
Association: gene-drug perturbation associations by differential expression of gene following drug perturbation
Measurement: gene expression by RNA-seq

Increased expression (100):
VIM MT2A TMSB10 ASPH HMGA2 RPS6 KCNMA1 HSP90AA1 SERPINE1 EXT1 COL5A1 CD44 CALM1 GAPDH HSP90AB1 RPS8 RPL12 NAV1 AHNAK PLOD2 CXCL8 TPT1 ENO1 AKAP12 RPS3
CDH13 INHBA RAI14 MYO10 LAMB3 PTMA ACTG1 IL1B RPS19 UACA EIF1 NALF1 RPL23 DST LOC102724023 TIMP1 RPL37A RPL35A DCBLD2 HNRNPA2B1 ANXA2 RPS12 RPL32 PITPNC1 TPI1
MAP1B RPL19 RPL31 RPL9 SEPTIN9 COL6A2 RPLP1 RPLP2 NAP1L1 CAVIN1 RPL26 RPL34 RPL11 COL6A3 ANGPTL4 RPL37 RPS27A LDHA LMNA RACK1 PRSS23 ANKRD11 G0S2 ZBTB38 FN1
EGFR CAPN2 HNRNPH1 GBE1 RPS17 CLMP NPM1 CCND1 B2M RPS4X S100A10 ANKRD12 RPLP0 RPS13 PCBP3 SIPA1L1 RRBP1 SH3KBP1 SLC25A37 HLA-B BASP1 BICD1 ATP2B1 MYH9 NUCKS1

Decreased expression (100):
ELL2, FNDC3B, SPARC, FAM13A, SPAG9, NUP58, USP3, RNMT, ZNF292, ERO1A, RBPJ, NGLY1, LCORL, THBS1, SBF2, KLF7, POLR2A, HELZ, UBR5, FOXO3, KMT2E, WDR45B, NAMPT, TBL1XR1, ZNF207,
FOXJ3, CD109, MIS18BP1, UBA6, HERC3, BPNT2, BTAF1, PIK3C2A, NDUFV2, KDM2A, ADAM17, POM121, SP3, SRP54, PHLDA1, TENT4A, SGO2, SFXN1, HOOK2, CEP192, OGA, SEC24A, ZNF654, RNF24, XPO1,
DEPP1, NFKBIZ, TGFBI, HP1BP3, PHC3, GPCPD1, KDM3A, RLF, TPX2, ECT2, KIF18A, YEATS2, TFG, TSC22D2, LPIN2, AFF4, FBXO42, KHDRBS3, RFWD3, EYA1, G2E3, CHSY1, RAB8B, MIMS1, UGCG,
GAS2L3, WDR26, POM121C, ADAM9, ETNK1, IQGAP3, SEC23A, ZNF148, NUP153, ARRDC3, TBC1D23, CRLS1, ATP13A3, TAC4, CKAP2, PDPK1, ZFC3H1, MAP2K4, INSIG2, AKAP10, AMN1, RAB6A, SPRED1, TMEM39A, LSM14A
